Organism: Homo sapiens
Source: Enrichr library RummaGEO DrugPerturbations 2025
Set type: genes differentially expressed after treatment with a drug or compound
Resource: https://rummageo.com/

Down-regulated or lower (968):
A1BG, ABCC5, ABHD10, ABHD14B, ABHD15, ABHD17C, ABHD6, ABHD8, ABL1, ACAD11, ACBD6, ACSF3, ACSM3, ACTMAP, ACVR1, ADARB1, ADCK1, ADCK2, ADD2, ADH5, ADNP, ADRA2B, ADRB1, AFAP1L1, AFG1L,
AGBL5, AGGF1, AIG1, AKAP10, AKR7L, ALDH1A1, ALG9, ALPK3, ALS2, ALS2CL, AMDHD2, ANKH, ANKRD13D, ANKRD39, ANKRD63, ANKRD9, ANKS1A, ANKZF1, ANO5, AP2S1, AP4B1, APBB1IP, APH1B, APPL2, ARAP1,
ARHGAP12, ARHGAP19, ARHGAP24, ARHGAP35, ARHGEF18, ARL5A, ARMC7, ARMCX5-GPRASP2, ARRB2, ARV1, ASB13, ASCC1, ASIC3, ASPHD1, ATG4B, ATG4C, ATG9A, ATIC, ATOSA, ATP1A3, ATP6V0D1, AVPI1, B3GAT3, B4GAT1, B9D2,
BBS10, BBS5, BCL9, BDH2, BEND7, BICD1, BIN1, BLM, BLMH, BMP7, BTBD8, BTNL8, C11orf24, C14orf93, C15orf61, C16orf54, C19orf53, C1orf21, C2orf68, C5orf34, CABLES1, CACFD1, CADPS, CALCRL, CALHM2,
CAMKK1, CARD8, CARNMT1, CARNS1, CASKIN1, CASP2, CBARP, CBFA2T3, CBX8, CCDC121, CCDC134, CCDC14, CCDC154, CCDC39, CCDC43, CCDC51, CCDC74A, CCDC9B, CCNB1IP1, CCND2, CCNF, CCSAP, CD300A, CDC40, CDH17,
CDK5R1, CDK5RAP1, CEBPA, CENPV, CEP250, CEP44, CEP78, CEP85, CFAP20, CFAP298, CFAP61, CFL2, CHD3, CHD6, CHD9, CHKA, CHLSN, CHPF2, CHST10, CHST14, CHURC1-FNTB, CIPC, CLCN2, CLCN6, CLCN7,
CLDN14, CLEC4A, CLN8, CMC1, CMTR2, CNFN, CNIH3, CNNM3, CNOT7, CNTROB, COASY, COG4, COG8, COMMD9, COPS7B, COQ10A, COQ8B, CORO2A, CPSF4, CREB3L4, CRTAC1, CRTAM, CRYM, CSTF2, CTDSPL,
CTPS2, CXADR, CXCR4, CYP2B6, CYP2R1, CYTH4, DAB2, DBNDD1, DCAF8, DCLRE1A, DCP1B, DCPS, DCSTAMP, DDI2, DDIT4L, DEF8, DENND1C, DENND2C, DFFA, DGAT1, DGCR2, DGKZ, DHRS3, DHRS7B, DHRS9,
DIPK2A, DIRAS1, DISP1, DMAC1, DMAC2, DNAAF10, DNAJB2, DNASE2B, DOCK11, DOK1, DOK3, DOP1B, DPH5, DRC4, DRP2, DTNBP1, DTWD1, DUS2, DUSP10, DVL2, DYRK1B, DYRK4, DZIP1L, EDRF1, EEPD1,
EFCAB12, EFR3B, EHD3, EHMT2, EID1, ELOF1, ELP3, ELP6, EMP1, ENTPD3, EPAS1, EPN2, EPS8, ERBB4, ERCC1, EVI2B, EXD2, EXOSC5, FAAP24, FADD, FAM117B, FAM124B, FAM131A, FAM13A, FAM13B,
FAM161B, FAM167A, FAM187A, FAM217B, FAM219B, FAM220A, FAM234B, FAM43A, FAM53B, FAM78A, FBXL14, FBXL20, FBXO21, FBXO22, FBXO38, FBXO41, FCHO1, FCHSD1, FGD3, FGD4, FGD5, FKBP15, FKBP1C, FLII, FLYWCH1,
FLYWCH2, FPGT, FRAT1, FRAT2, FRMD3, FRMD4A, GALNT14, GALP, GARIN5A, GAS2L3, GATAD2A, GCM1, GDE1, GDPD4, GDPGP1, GFOD1, GGA3, GIMAP1-GIMAP5, GIPC1, GIT1, GKAP1, GLCCI1, GLCE, GLIPR1, GLMP,
GLT8D1, GNAL, GNB1L, GPAT3, GPATCH11, GPER1, GPR65, GPSM2, GRAMD4, GREB1, GRIK5, GRK2, GSPT2, GTF3C2, GTF3C5, GTPBP10, HAGHL, HASPIN, HAUS8, HAVCR2, HDAC11, HDAC4, HDAC5, HDDC3, HENMT1,
HERC2, HES2, HEXIM2, HGH1, HHEX, HLTF, HMG20A, HMGB2, HMOX2, HNRNPUL2, HOMER3, HPCAL1, HPGD, HPS3, HPS4, HS1BP3, HS2ST1, HS6ST1, HSD17B4, HSD3B7, IFT38, IFT70B, IFT81, IGIP, IGSF22,
IL17RA, ING4, INKA2, INPP5B, INPPL1, INTS15, INTS8, IQCC, IQGAP3, IRAG2, IRAK1BP1, IRF2BP1, IRF2BP2, IRX6, ITPRIPL1, JADE1, JRK, KANSL1, KANSL2, KANTR, KAT14, KAT6B, KAT7, KAZN, KBTBD11,
KBTBD3, KCNAB2, KCNE3, KCNH8, KCNJ5, KCNK13, KDM3B, KHDRBS2, KHK, KIAA0408, KIAA2013, KIF17, KIF22, KIZ, KLF1, KLF16, KLHDC8B, KLHL21, KLHL36, KNSTRN, KRABD4, KSR2, L3MBTL3, LAMTOR1, LASP1,
LCLAT1, LDB2, LDLRAD1, LDLRAD4, LDLRAP1, LGALS12, LGALS4, LGR4, LIAS, LIN9, LRATD2, LRFN1, LRFN4, LRRC61, LRRC74B, LY96, LYL1, LYSET, LZTS2, MAF, MAGEA8, MAP3K3, MAPDA, MAPKAPK3, MAPRE2,
MARCHF8, MARF1, MAST2, MAST3, MAZ, MBLAC2, MBNL2, MBOAT1, MED22, MED29, MEF2D, MERTK, MESP1, METAP1, METTL13, METTL18, METTL21A, METTL23, METTL25B, METTL5, MEX3B, MGME1, MIA3, MIEF2, MILR1,
MIOS, MIS18BP1, MLLT10, MLLT3, MLXIP, MMS19, MMS22L, MOAP1, MOGAT1, MORC2, MPLKIP, MPPE1, MPZ, MRFAP1L1, MRGPRF, MRM2, MROH6, MRPL21, MRPL55, MRPS26, MRPS34, MRTFB, MSH2, MSL3B, MSRB2,
MTA3, MTAP, MTARC1, MTCL1, MTCL2, MTF2, MTFMT, MTFR2, MTHFR, MTO1, MTRF1, MTUS1, MYG1, MYL9, MYO9B, MZF1, NAA16, NAA40, NAB2, NACC1, NAPEPLD, NCKAP5L, NDST1, NEURL1B, NFATC3,
NGLY1, NGRN, NHEJ1, NHERF1, NHSL2, NIBAN2, NIF3L1, NINL, NLRX1, NMRK2, NPAT, NPHP4, NPRL3, NR1D2, NR2F6, NRN1L, NRP1, NSD1, NTMT1, NTPCR, NUDCD3, NUDT5, NUDT6, NVL, NXPE3,
ODAD4, OR8G5, ORAI3, ORMDL3, OSBPL11, OSBPL7, OSGEPL1, OTUB2, OTULINL, OXSM, P2RY1, P3H1, P3H4, PABPC1L, PACC1, PARP16, PARP2, PCARE, PCDHGA8, PCDHGB5, PCED1B, PCGF1, PCM1, PCMTD2, PCSK1,
PCYOX1, PDCD4, PDE7B, PDIK1L, PDP2, PDXK, PER1, PER3, PFKFB2, PGA4, PGBD2, PGBD5, PGM1, PGP, PGPEP1, PHC2, PHF19, PHF21A, PHF7, PHLDA3, PIANP, PIERCE2, PIGM, PIK3CG, PIK3IP1,
PIK3R2, PIP4K2A, PIP4K2B, PIP4P2, PLAU, PLB1, PLCG1, PLCL2, PLCXD1, PLEKHA2, PLEKHF1, PLEKHM1, PLIN2, PLS3, POC5, POLD3, POLG2, POLL, POLR2G, POLR2H, POU3F1, PPARG, PPME1, PPP1R13B, PPP1R16A,
PPP1R37, PPY, PRAM1, PRDX5, PRELID3A, PRG2, PRIM1, PRMT9, PRPF19, PRPH2, PRR12, PRUNE1, PRX, PSIP1, PSMG1, PSMG3, PSRC1, PSTPIP1, PTDSS1, PTGR3, PTPN4, PWWP2B, PXMP4, PYM1, R3HDM1,
RAB11FIP1, RAB32, RAD50, RAD51C, RAD54B, RANBP6, RANGRF, RAP2A, RAP2B, RAPGEFL1, RARA, RASAL3, RBL1, RBM12B, RBM41, RCBTB1, RCHY1, RCOR3, RECQL5, REEP4, RETREG2, RETREG3, RFC4, RFX7, RFXANK,
RFXAP, RGCC, RGS12, RGS18, RHOBTB1, RHOBTB2, RILPL1, RIMBP3C, RIMS3, RMND1, RMND5A, RNASE12, RNF125, RNF135, RNF166, RNF168, RNF214, RNF216, RNF220, RNF26, RNF39, RNF44, RNLS, ROPN1L, RPP25,
RPRD2, RPS6KA4, RPS6KB2, RREB1, RRP12, RSPH1, RSPH10B, RTKN, RTN4R, RUNDC3A, RUSF1, RWDD2B, RXRB, SAMD10, SAMD11, SAP30, SCAMP4, SCAMP5, SCAND3, SCARF2, SDC3, SEC14L1, SERPINF2, SETDB2, SGSH,
SH2D3C, SH3BP5L, SH3PXD2A, SH3TC1, SHLD1, SHMT1, SHPK, SHROOM1, SIGLEC16, SIMC1, SIPA1L2, SIRAL2, SIRT3, SIRT5, SKI, SLAIN1, SLAMF6, SLC11A1, SLC16A10, SLC22A10, SLC27A2, SLC27A4, SLC30A3, SLC34A3, SLC35B4,
SLC35C1, SLC35E2B, SLC35F6, SLC38A12, SLC38A7, SLC45A3, SLC66A1, SLC8A1, SLC8B1, SLC9A7, SLF2, SLFNL1, SLIT3, SLX9, SMAD6, SMARCA2, SMIM10, SMIM15, SMYD4, SNAI3, SNAP29, SNAPC2, SNPH, SNU13, SNUPN,
SNX18, SOX12, SOX13, SP3, SPATA12, SPATA7, SPECC1L, SPEF2, SPHK2, SPIC, SPIN3, SPNS1, SPNS3, SPOCD1, SPRR3, SPRY1, SPRY2, SRD5A3, SRPK2, SRRD, SRRM5, SSX2IP, ST6GALNAC4, STARD13, STARD7,
STKLD1, SUFU, SUGP1, SV2A, SWSAP1, SYNE1, SYNGR1, TAF6, TANGO6, TASOR, TBC1D10C, TBC1D14, TBC1D19, TBC1D2, TBC1D24, TBC1D32, TBCEL, TBL1XR1, TCEAL6, TCEAL9, TCHP, TDP1, TECPR1, TEF, TET1,
TFAP4, TFPT, TGFBR1, TGFBRAP1, THAP10, THAP8, THRA, THYN1, TIE1, TIGD2, TIGD3, TIGD4, TIMM44, TIMP4, TLN2, TLR5, TLR6, TM4SF19, TMEM106C, TMEM121B, TMEM129, TMEM144, TMEM204, TMEM236, TMEM250,
TMEM53, TMEM79, TMEM86A, TMEM9, TMPRSS5, TNFRSF12A, TNFSF14, TNRC18, TNRC6B, TOB1, TOMM34, TOP1MT, TOP3B, TOX2, TRAM2, TRIM32, TRIM65, TRIM68, TRIM8, TRMT10B, TRMT2A, TRMT5, TRMT61B, TRPV1, TRPV5,
TSC22D3, TSEN15, TSHZ1, TSKS, TSPAN13, TSPYL4, TTC9C, TTLL11, TUBGCP3, TUBGCP4, TUBGCP5, TWF2, TYSND1, TYW2, UBALD1, UBR5, UBR7, UBTD1, UNG, USP2, USP20, USP25, VAV3, VGLL4, VMAC,
VPS11, VPS37B, VWF, WASF1, WASF3, WDR35, WIPI2, XPNPEP3, XPO7, XRCC1, YAE1, YPEL3, YPEL4, ZBED11, ZBED3, ZBED5, ZBTB14, ZBTB25, ZBTB4, ZBTB44, ZBTB47, ZBTB48, ZC3H14, ZC3H8, ZC3HAV1L,
ZCCHC24, ZCCHC4, ZDHHC24, ZDHHC4, ZFP14, ZFP62, ZFP64, ZFP90, ZFPM2, ZFTRAF1, ZFYVE21, ZHX3, ZIK1, ZKSCAN3, ZKSCAN4, ZKSCAN7, ZMAT1, ZMIZ1, ZMYM2, ZMYM3, ZNF106, ZNF112, ZNF117, ZNF174, ZNF184,
ZNF212, ZNF232, ZNF248, ZNF251, ZNF280D, ZNF302, ZNF334, ZNF346, ZNF362, ZNF395, ZNF416, ZNF444, ZNF445, ZNF446, ZNF490, ZNF492, ZNF511, ZNF524, ZNF546, ZNF559, ZNF589, ZNF592, ZNF606, ZNF616, ZNF652,
ZNF691, ZNF709, ZNF74, ZNF740, ZNF76, ZNF768, ZNF780A, ZNF780B, ZNF786, ZNF790, ZNF83, ZNF836, ZNF846, ZNF862, ZSCAN26, ZSCAN30, ZSWIM9, ZYX

Gene set: GSE210476 11 V 4 RUTAECARPINE HUMAN
Study: GSE210476
